# CRCGN017_MCF10A.WT.HP_24H:I06

Organism: Homo sapiens
Source: Harmonizome dataset Carcinogenome Chemical Perturbation Carcinogenicity Signatures
Set type: small molecule perturbation
Association: gene-small molecule perturbation associations by differential expression of gene following small molecule perturbation
Measurement: gene expression by L1000 assay

isoniazid 11.14 um perturbation at 24 h in MCF10A.WT.HP (Carcinogenome)

Increased expression (6):
- FIS1 (fission, mitochondrial 1)
- SYK (spleen associated tyrosine kinase)
- SSBP2 (single stranded DNA binding protein 2)
- CEBPA (CCAAT enhancer binding protein alpha)
- CCDC92 (coiled-coil domain containing 92)
- RELB (RELB proto-oncogene, NF-kB subunit)

Decreased expression (14):
GDF15, PCCB, TXNDC9, KRT14, YME1L1, HMG20B, DNAJC15, TSPAN4, HS2ST1, MSN, ARPP19, SPRED2, RXYLT1, TMEM135
